Organism: Homo sapiens
Source: Enrichr library LINCS L1000 Chem Pert
Set type: genes differentially expressed after treatment with a drug or compound
Resource: https://clue.io/

Up-regulated or higher (24):
- HLTF (helicase like transcription factor)
- CHN2 (chimerin 2)
- CAPZA2 (capping actin protein of muscle Z-line subunit alpha 2)
- DEXI (Dexi homolog)
- AASS (aminoadipate-semialdehyde synthase)
- HEBP1 (heme binding protein 1)
- GATA3 (GATA binding protein 3)
- LOXL1 (lysyl oxidase like 1)
- CLN3 (CLN3 lysosomal/endosomal transmembrane protein, battenin)
- SYNGR3 (synaptogyrin 3)
- IL16 (interleukin 16)
- UBE3C (ubiquitin protein ligase E3C)
- GUCY1B2 (guanylate cyclase 1 soluble subunit beta 2 (pseudogene))
- USP14 (ubiquitin specific peptidase 14)
- CASKIN2 (CASK interacting protein 2)
- BNC2 (basonuclin zinc finger protein 2)
- AHNAK (AHNAK nucleoprotein)
- HLF (HLF transcription factor, PAR bZIP family member)
- PHGDH (phosphoglycerate dehydrogenase)
- PMAIP1 (phorbol-12-myristate-13-acetate-induced protein 1)
- PTK2B (protein tyrosine kinase 2 beta)
- ALDOB (aldolase, fructose-bisphosphate B)
- APBB2 (amyloid beta precursor protein binding family B member 2)
- B3GALT1 (beta-1,3-galactosyltransferase 1)

Down-regulated or lower (7):
- ARSD (arylsulfatase D)
- DPT (dermatopontin)
- IMPDH1 (inosine monophosphate dehydrogenase 1)
- LDLRAP1 (low density lipoprotein receptor adaptor protein 1)
- NPAS1 (neuronal PAS domain protein 1)
- OR10J1 (olfactory receptor family 10 subfamily J member 1)
- TGFBR2 (transforming growth factor beta receptor 2)

Set: CPC014 HEPG2 6H-f3103-0039-10.0
